Gene set: Isoprenaline-4.2 mg/kg in Saline-Rat-Heart-1d
Species: Rattus norvegicus
Database: Enrichr library DrugMatrix
Set type: genes differentially expressed in rat or human cells and tissues after a compound
Resource: https://ntp.niehs.nih.gov/drugmatrix/

Up-regulated or higher (284):
Plat, S100a4, Cox15, Mrto4, Akr1a1, Tmed10, Rpl10, Tmem100, Rhot1, Osbpl9, Actn2, Wdr83os, Cfl1, Lmod2, Cdkn1a, Ywhag, Pgk1, Rras2, Rexo2, Ifrd1, Get4, Tnc, Tgm2, Niban2, Txndc12,
Depp1, Spp1, Cast, Tpm2, Ppp1r12c, Hspe1, Ugdh, Snw1, G0s2, Ldhal1, Rps19, Lyz2, Plod2, Adam15, Ubqln1, Sorbs2, Postn, Pdlim3, Copb2, Cnih4, Gars1, Bfar, Sec11a, Tagln, Fgl2,
LOC120101643, Xirp1, Dync1i2, RGD1563521, Vmp1, Sdhd, Gda, Mfap5, Alas1, Rhoc, Timp2, Ptpn11, Rps5, Gnb1, Ccn2, Rps6, Rbis, Ywhah, Rab11fip5, Lsp1, Psma4, Ece1, Lmcd1, Myl3, Ssr2,
Rpsa, Rps8, Bok, Serp1, Cdc50a, Csrp3, Bag2, Slpi, Tcp1, Atf3, Tyrobp, Txn1, Cebpd, Kank1, Degs1, Flna, Ldha, Mypn, Tagln2, Thbs4, Hmga2, Btf3, Pdlim5, Btg2, Hprt1,
C1qc, Fbln2, Cavin3, Ccng1, Rcl1, Tppp3, Lgals3, Hnrnpa1, Fez2, Rpl23, Sik1, Fhl1, Nsun2, Glul, Abhd2, Hspb7, Hspb6, Nifk, Lsm14a, Slc25a4, Fam107a, Etnk1, Gspt1, Ssr1, Anp32e,
Dazap1, Retsat, Srm, Slc16a1, Litaf, Myadm, Cct2, Terf2ip, Ppp2ca, Manf, Col4a1, Znrf1, Anxa5, Pofut2, Eef1b2, Atp1b3, Abra, Ran, Creld2, Palm2akap2, Crem, Ptgis, Ppp2cb, Rgs2, Map2k1,
Gadd45a, Pum3, Mustn1, Gfpt2, Klf4, Uso1, Rab5if, Cotl1, Eif2s1, Hspa8, Eif2s2, Fth1, G3bp2, Cd63, Lgals1, Adamts1, Rps15, Rab11a, Dynll1, S100a10, Loxl1, Ccl6, Hmgn1, Clic5, Hspb8,
Rpl12, Eef1g, Septin2, Lypla1, Ciao2b, Vcan, Mrps18b, Capg, Myot, Tmem147, Fabp4, Txndc15, Zfp36l1, Inha, Eif5, Rbbp7, Uba2, Atosb, Tubb4b, Ccl2, Emc3, Itgb1, Adamts9, Acot9, Acsl4,
Rpl6, Anxa1, Fkbp11, Tfrc, Pcbp1, Tsc22d1, Ipo7, Cox18, Lrp1, Pkp2, Parm1, P4hb, Myh9, Bzw1, Pgam1, Tmed9, Dstn, Canx, Pdk4, Pnp, Hspa5, Rbp1, Enc1, Etf1, Ddx1,
Cstb, Plk2, Tardbp, Ddx21, Cpeb4, Dot1l, Nop58, Lrrfip1, Podxl, Rab21, Npm1, Tpm4, Klhl41, Psmd4, Prelid1, Gpnmb, Chmp5, Csrp1, Nudt21, Eif4a1, Tuba1b, Rbm8a, Stat3, Rpl39, Rps20,
Sdf4, Rtn4, Klc1, Ccdc47, Atp5mc3, Prr13, Tmem43, Spcs3, Fbl, Cd14, Cpd, Vim, Rps11, Entrep1, Rbm3, Rnps1, Gbe1, Nudt4, Tmem222, Mfge8, Rrad, Mif, Diaph1, Mrfap1, Tnfrsf12a,
Clu, Hmox1, C1qb, Rpl10a, Wdr1, Arf4, Cd44, Calm3, Gja1

Down-regulated or lower (315):
Cs, Cav1, Chpt1, Tmem38a, Zfp330, Mrps23, Crat, Cd1d1, Ndufaf8, Prdx2, Smad5, Scn1b, Unc119, Ndufb11, Naxe, H1f0, Txnip, Sod1, Glod5, Kgd4, Mfn2, Lias, Stmn1, Tcea3, Dcxr,
Itgb1bp2, Hopx, Immt, Nlgn2, Pfkm, Vdac3, Ndufs2, Rere, Tpt1, Coq10a, Dhrs7c, Bola1, Vegfa, Poglut3, Ak3, Adamtsl4, Mims1, Phospho1, Fh, Tnni3k, Tmem126a, Rangrf, Akt1, Mtus1, Slc12a7,
Acta1, Ckm, Nsmce1, Ppp1r18, Bsg, Cox8b, Ccdc141, Lamp1, Scn7a, RGD1564906, Mrps24, Apoo, Ndufs7, Fundc1, Paqr6, Pdk1, Prph, Tle5, Tmem256, Ldaf1, Decr1, Col4a5, Mcrip2, Acyp1, Penk,
Gmpr, Snx33, Igfbp5, Ltbp4, Efnb3, Spink8, Ddit4l, Hhatl, Gpx3, Gpc1, Mdh2, Tcp11l2, Nme2, S100a1, Cox5a, Ppp1r14c, Pdp1, Mmp14, Hadhb, Card19, Gypc, LOC100125365, Ptgr1, Tmem65, Dcn,
LOC100910558, Atp5mc1, Prodh1, Arhgap21, Gpcpd1, Plxnd1, Ypel3, Ndufb7, Itga7, Mrps5, Smpd1, Doc2g, Dram2, Rcan2, Slc4a3, Sod2, Tmem14c, Selenop, Auh, Ibsp, Mybpc3, Hadh, Atp5mf, Sparcl1, Kiaa1191,
Mtarc2, Srsf5, Popdc2, Tmem82, Lamtor1, Perp, Phldb1, Rnf7, Coq3, Cyb5b, Atp5pb, Selenow, Fam111a, Araf, Sh3bgr, RT1-Da, Zeb1, Slc4a1ap, Atp5f1c, Commd9, Selenbp1, Slc38a2, Rtl8a, Fbxw5, Ndufa3,
Trim35, C20h6orf136, Pkig, Tsc22d4, Hcfc1r1, Fam120a, Pabir1, Nfib, Pnrc1, Nnt, Rtn2, Csde1, Ctnnal1, Nedd4, Sub1, Rmnd5a, Cpt1b, Kat2b, Ndufa10l1, Pccb, Rxrg, Sgcb, Sdhb, Cxxc5, Klhl7,
Mpc1, Ehd4, Cd74, Pcmtd2, Urod, Herpud1, Pdk2, Kcna2, Trim72, Acadm, Snx3, Pln, Oxa1l, Acox1, Nrep, Atp5mc2, Tcf4, Psma2, Psme1, Pgap6, Luc7l2, Spop, Ca14, Snn, Bola3,
Plaat3, Ndufb10, Timm21, Akr1b1, Hrc, Nrbp2, Mxd4, Egln1, Ddc, Hsbp1, Churc1, Lrpprc, Schip1, Acot13, Msantd4, Use1, Tmem134, Stard7, Mdh1, Mylk3, Fhl2, Sln, Cisd1, Ube2b, Vdac2,
Maf1, Ankrd10, Acads, LOC690109, Tpd52l1, Col6a1, Fitm1, Tnni3, Mccc1, Ldhb, Cox6a2, Sesn1, Txlnb, Uqcrc2, Acadl, Pdcd6ip, Mavs, Obscn, Cmbl, Arid2, Mlycd, Acsl1, Bri3, Slc2a4, Slco2b1,
Nek7, Cpt2, Ldb3, Smtn, Itm2c, Rab3a, Agl, Coa5, Sox18, Slain2, RGD1565889, Acaa2, Plcg1, Coq7, Cavin2, Atp5f1a, Fmc1, Btbd1, Idh3g, Trak1, Jup, Pts, Echs1, Pklr, Ivd,
Sert1, Ttyh3, Mgp, Cox7b, Mrpl18, Mrpl28, Banf1, Atp5po, Slc25a3, Mpst, Pde4dip, Man1c1, Macrod1, Vegfb, Mcee, Pitpnb, Cox14, Casq2, Atp1b1, Alas2, Sptbn1, Echdc2, Kmt2b, Adprhl1, Dhrs11,
Gstp1, Septin4, Acat1, Pyroxd2, Cops9, Eln, Ndufb8, Ybx1, Gsta2, Cidea, Plpp7, Dennd2b, Etfb, Cbx6, Dsp
